# BRD-K02708799_GSK-1059615_A375_24_h_0.12_um

Organism: Homo sapiens
Source: Harmonizome dataset LINCS L1000 CMAP Signatures of Differentially Expressed Genes for Small Molecules
Set type: small molecule perturbation
Association: gene-small molecule associations by differential expression of gene following small molecule perturbation
Measurement: gene expression by L1000 assay

Increased expression (92):
- FBLN1 (fibulin 1)
- CAMK2N1 (calcium/calmodulin dependent protein kinase II inhibitor 1)
- ADH5 (alcohol dehydrogenase 5 (class III), chi polypeptide)
- SCGB2A1 (secretoglobin family 2A member 1)
- SFN (stratifin)
- CALCOCO1 (calcium binding and coiled-coil domain 1)
- MDK (midkine)
- TMEM45A (transmembrane protein 45A)
- CHN2 (chimerin 2)
- DCN (decorin)
- FGG (fibrinogen gamma chain)
- IDH2 (isocitrate dehydrogenase (NADP(+)) 2)
- NIPSNAP1 (nipsnap homolog 1)
- DKK3 (dickkopf Wnt signaling pathway inhibitor 3)
- CLIC3 (CLIC family member 3)
- TPBG (trophoblast glycoprotein)
- TMT1A (thiol methyltransferase 1A)
- MAPKAPK3 (MAPK activated protein kinase 3)
- MAPK13 (mitogen-activated protein kinase 13)
- CA12 (carbonic anhydrase 12)
- LTBP1 (latent transforming growth factor beta binding protein 1)
- SERPINB4 (serpin family B member 4)
- CHI3L1 (chitinase 3 like 1)
- SMAD3 (SMAD family member 3)
- BDKRB2 (bradykinin receptor B2)
- NEB (nebulin)
- TRIM2 (tripartite motif containing 2)
- TMOD1 (tropomodulin 1)
- CLCA2 (chloride channel accessory 2)
- PLCB1 (phospholipase C beta 1)
- GSTT1 (glutathione S-transferase theta 1)
- LYPD1 (LY6/PLAUR domain containing 1)
- SPINK5 (serine peptidase inhibitor Kazal type 5)
- STON1 (stonin 1)
- NEAT1 (nuclear paraspeckle assembly transcript 1)
- SSBP2 (single stranded DNA binding protein 2)
- YPEL5 (yippee like 5)
- ALDOA (aldolase, fructose-bisphosphate A)
- MXRA5 (matrix remodeling associated 5)
- SELENOP (selenoprotein P)
- SYNM (synemin)
- CRABP2 (cellular retinoic acid binding protein 2)
- EREG (epiregulin)
- CRELD2 (CRELD disulfide isomerase 2)
- NT5E (5'-nucleotidase ecto)
- GOLGA8A (golgin A8 family member A)
- TTC3 (tetratricopeptide repeat domain 3)
- PDCD4 (programmed cell death 4)
- PRAF2 (PRA1 domain family member 2)
- PPL (periplakin)
- FXYD3 (FXYD domain containing ion transport regulator 3)
- BEX1 (brain expressed X-linked 1)
- RND3 (Rho family GTPase 3)
- SEMA3F (semaphorin 3F)
- DHCR24 (24-dehydrocholesterol reductase)
- TPM2 (tropomyosin 2)
- CXCL14 (C-X-C motif chemokine ligand 14)
- GBP2 (guanylate binding protein 2)
- IFRD2 (interferon related developmental regulator 2)
- SULF1 (sulfatase 1)
- IGFBP5 (insulin like growth factor binding protein 5)
- PERP (p53 apoptosis effector related to PMP22)
- PBX1 (PBX homeobox 1)
- CD59 (CD59 molecule (CD59 blood group))
- TST (thiosulfate sulfurtransferase)
- G0S2 (G0/G1 switch 2)
- GSTA4 (glutathione S-transferase alpha 4)
- SMPDL3A (sphingomyelin phosphodiesterase acid like 3A)
- LDLR (low density lipoprotein receptor)
- TCEAL4 (transcription elongation factor A like 4)
- AHNAK2 (AHNAK nucleoprotein 2)
- MCTP1 (multiple C2 and transmembrane domain containing 1)
- CHAC1 (ChaC glutathione specific gamma-glutamylcyclotransferase 1)
- HLA-DRA (major histocompatibility complex, class II, DR alpha)
- SERPINB3 (serpin family B member 3)
- SSPN (sarcospan)
- WNT5A (Wnt family member 5A)
- SLC35E2B (solute carrier family 35 member E2B)
- SELENBP1 (selenium binding protein 1)
- GOLGA8B (golgin A8 family member B)
- 1060P11.3
- CFB (complement factor B)
- LDOC1 (LDOC1 regulator of NFKB signaling)
- CADM1 (cell adhesion molecule 1)
- NREP (neuronal regeneration related protein)
- TCTN1 (tectonic family member 1)
- GREM1 (gremlin 1, DAN family BMP antagonist)
- PRKCI (protein kinase C iota)
- ETS2 (ETS proto-oncogene 2, transcription factor)
- NPEPL1 (aminopeptidase like 1)
- BBLN (bublin coiled coil protein)
- ASS1 (argininosuccinate synthase 1)

Decreased expression (86):
- ABCG2 (ATP binding cassette subfamily G member 2 (JR blood group))
- ACTN1 (actinin alpha 1)
- AK4 (adenylate kinase 4)
- ANXA3 (annexin A3)
- AQP3 (aquaporin 3 (Gill blood group))
- BNC2 (basonuclin zinc finger protein 2)
- C1QBP (complement C1q binding protein)
- C7 (complement C7)
- CD24 (CD24 molecule)
- CDC25A (cell division cycle 25A)
- CDC42 (cell division cycle 42)
- CLU (clusterin)
- COG7 (component of oligomeric golgi complex 7)
- CSTA (cystatin A)
- CTSZ (cathepsin Z)
- DDIT4 (DNA damage inducible transcript 4)
- DDX39A (DExD-box helicase 39A)
- DLK1 (delta like non-canonical Notch ligand 1)
- DMTF1 (cyclin D binding myb like transcription factor 1)
- EDNRB (endothelin receptor type B)
- EFEMP1 (EGF-like fibulin extracellular matrix protein 1)
- EPHA3 (EPH receptor A3)
- EZR (ezrin)
- FABP6 (fatty acid binding protein 6)
- FGF9 (fibroblast growth factor 9)
- FOLR1 (folate receptor alpha)
- FXYD6 (FXYD domain containing ion transport regulator 6)
- GALNT14 (polypeptide N-acetylgalactosaminyltransferase 14)
- GATAD2A (GATA zinc finger domain containing 2A)
- GDF15 (growth differentiation factor 15)
- GRWD1 (glutamate rich WD repeat containing 1)
- HMOX1 (heme oxygenase 1)
- HOXC6 (homeobox C6)
- HPGD (15-hydroxyprostaglandin dehydrogenase)
- HSPB8 (heat shock protein family B (small) member 8)
- IGFBP7 (insulin like growth factor binding protein 7)
- IGHM (immunoglobulin heavy constant mu)
- KCTD12 (potassium channel tetramerization domain containing 12)
- KRT81 (keratin 81)
- LRRC59 (leucine rich repeat containing 59)
- LTF (lactotransferrin)
- LYZ (lysozyme)
- MARCKS (myristoylated alanine rich protein kinase C substrate)
- MATN2 (matrilin 2)
- MCAM (melanoma cell adhesion molecule)
- MMP9 (matrix metallopeptidase 9)
- MOK (MOK protein kinase)
- MSH6 (mutS homolog 6)
- NEFL (neurofilament light chain)
- NID2 (nidogen 2)
- NR2F1 (nuclear receptor subfamily 2 group F member 1)
- OGN (osteoglycin)
- OSBPL10 (oxysterol binding protein like 10)
- P3H2 (prolyl 3-hydroxylase 2)
- PFKFB3 (6-phosphofructo-2-kinase/fructose-2,6-biphosphatase 3)
- PFKP (phosphofructokinase, platelet)
- PLK2 (polo like kinase 2)
- PLOD2 (procollagen-lysine,2-oxoglutarate 5-dioxygenase 2)
- PTGDS (prostaglandin D2 synthase)
- PTGER3 (prostaglandin E receptor 3)
- PTGER4 (prostaglandin E receptor 4)
- PTN (pleiotrophin)
- PUF60 (poly(U) binding splicing factor 60)
- RARRES1 (retinoic acid receptor responder 1)
- RGS13 (regulator of G protein signaling 13)
- RGS2 (regulator of G protein signaling 2)
- RNH1 (ribonuclease/angiogenin inhibitor 1)
- RPS6KA1 (ribosomal protein S6 kinase A1)
- S100A10 (S100 calcium binding protein A10)
- S100A7 (S100 calcium binding protein A7)
- S100A9 (S100 calcium binding protein A9)
- SERINC5 (serine incorporator 5)
- SLC7A5 (solute carrier family 7 member 5)
- TARS1 (threonyl-tRNA synthetase 1)
- TAX1BP3 (Tax1 binding protein 3)
- TCL1A (TCL1 family AKT coactivator A)
- TMEM100 (transmembrane protein 100)
- TNFAIP8 (TNF alpha induced protein 8)
- TNPO1 (transportin 1)
- TSPAN13 (tetraspanin 13)
- TUBB2A (tubulin beta 2A class IIa)
- VCAM1 (vascular cell adhesion molecule 1)
- VLDLR (very low density lipoprotein receptor)
- WT1 (WT1 transcription factor)
- YWHAE (tyrosine 3-monooxygenase/tryptophan 5-monooxygenase activation protein epsilon)
- ZFP36L1 (ZFP36 like 1 zinc finger CCCH-type)
